# mifepristone-1569

Organism: Homo sapiens
Source: Harmonizome dataset CMAP Signatures of Differentially Expressed Genes for Small Molecules
Set type: small molecule perturbation
Association: gene-small molecule associations by differential expression of gene following small molecule perturbation
Measurement: gene expression by microarray

Increased expression (100):
PALS2, ZSCAN5A, USP20, JRKL, IFIT1, SRR, HAAO, JAG1, NRIP1, BICD1, SLC25A23, VILL, KCNH2, TPI1, MX1, MAFB, GOSR1, ATP5F1C, NCK1, TRAIP, ACAA2, ATAD2B, DAPK1, KRIT1, LINC00339,
THADA, PPP1CB, CTSS, CTH, LAD1, NPTXR, KLF10, APP, GRM6, OAS1, CTSZ, PRKCA, MPZL1, EXOG, CLIC4, SDC2, GOLGA1, UGDH, MT1HL1, PRKX, KIZ, P2RX7, UBOX5, GSK3A, DLX2,
ANKMY1, PTK2, MT1E, GABPB1, ATG13, TMEM161A, MAML3, AKR7A2, WIZ, AFG2B, FANCF, GLS, CPOX, LRRN2, SH3BP2, MBTD1, ADGRA2, N4BP2L2, LRRC37A3, FASTK, GSAP, SLC4A7, GNL3L, PIK3IP1, MT1H,
PNOC, VEGFA, KLF11, STK16, PKD1, NTRK3, TRIM22, GIT1, SEC23B, RP2, PBX2, NDRG2, KPNB1, ZBED1, PRPH, FAM153A, KIFC1, ZC3H7B, CAP2, ACTC1, FZR1, METTL5, MOCOS, CENPF, CCPG1

Decreased expression (98):
- AMT (aminomethyltransferase)
- ARID5A (AT-rich interaction domain 5A)
- ASAP1-IT1 (ASAP1 intronic transcript 1)
- ATG2A (autophagy related 2A)
- BAK1 (BCL2 antagonist/killer 1)
- BCL2L2 (BCL2 like 2)
- BCL7B (BAF chromatin remodeling complex subunit BCL7B)
- BDH1 (3-hydroxybutyrate dehydrogenase 1)
- BIN2 (bridging integrator 2)
- C1QTNF1 (C1q and TNF related 1)
- C6orf47 (chromosome 6 open reading frame 47)
- CARHSP1 (calcium regulated heat stable protein 1)
- CCDC88C (coiled-coil and HOOK domain protein 88C)
- CCL2 (C-C motif chemokine ligand 2)
- CD151 (CD151 molecule (Raph blood group))
- CD82 (CD82 molecule)
- CHAF1B (chromatin assembly factor 1 subunit B)
- CHST2 (carbohydrate sulfotransferase 2)
- CLPB (ClpB family mitochondrial disaggregase)
- COG7 (component of oligomeric golgi complex 7)
- CTDP1 (CTD phosphatase 1)
- DBF4B (DBF4B-CDC7 kinase regulatory subunit)
- DGKD (diacylglycerol kinase delta)
- ELANE (elastase, neutrophil expressed)
- EPX (eosinophil peroxidase)
- ERCC2 (ERCC excision repair 2, TFIIH core complex helicase subunit)
- FBRS (fibrosin)
- FGL1 (fibrinogen like 1)
- FOS (Fos proto-oncogene, AP-1 transcription factor subunit)
- GALE (UDP-galactose-4-epimerase)
- GATB (glutamyl-tRNA amidotransferase subunit B)
- GEMIN6 (gem nuclear organelle associated protein 6)
- GPS1 (G protein pathway suppressor 1)
- GPX4 (glutathione peroxidase 4)
- GSDMD (gasdermin D)
- HCAR3 (hydroxycarboxylic acid receptor 3)
- HIVEP3 (HIVEP zinc finger 3)
- HMG20A (high mobility group 20A)
- HRAS (HRas proto-oncogene, GTPase)
- IGBP1 (immunoglobulin binding protein 1)
- IRF2BP1 (interferon regulatory factor 2 binding protein 1)
- KCNA3 (potassium voltage-gated channel subfamily A member 3)
- LIN37 (lin-37 DREAM MuvB core complex component)
- MAPKAPK5 (MAPK activated protein kinase 5)
- MAPKBP1 (mitogen-activated protein kinase binding protein 1)
- MCAT (malonyl-CoA-acyl carrier protein transacylase)
- MCM10 (minichromosome maintenance 10 replication initiation factor)
- MKLN1 (muskelin 1)
- MMACHC (metabolism of cobalamin associated C)
- MON1B (MON1 vesicular trafficking associated B)
- MPHOSPH8 (M-phase phosphoprotein 8)
- MXRA8 (matrix remodeling associated 8)
- MYO19 (myosin XIX)
- NAA15 (N-alpha-acetyltransferase 15, NatA auxiliary subunit)
- NCF1C (neutrophil cytosolic factor 1C (pseudogene))
- OGFRL1 (opioid growth factor receptor like 1)
- PIGA (phosphatidylinositol glycan anchor biosynthesis class A)
- PIGN (phosphatidylinositol glycan anchor biosynthesis class N)
- PISD (phosphatidylserine decarboxylase)
- PNPLA6 (patatin like domain 6, lysophospholipase)
- POM121 (POM121 transmembrane nucleoporin)
- PRMT1 (protein arginine methyltransferase 1)
- RAD54L (RAD54 like)
- RBMS3 (RNA binding motif single stranded interacting protein 3)
- RCC1L (RCC1 like)
- RHOF (ras homolog family member F, filopodia associated)
- RPL13P5 (ribosomal protein L13 pseudogene 5)
- RPS6KA4 (ribosomal protein S6 kinase A4)
- RRP1 (ribosomal RNA processing 1)
- RSRC1 (arginine and serine rich coiled-coil 1)
- RUVBL2 (RuvB like AAA ATPase 2)
- SLC41A3 (solute carrier family 41 member 3)
- SLC7A7 (solute carrier family 7 member 7)
- SLC9A1 (solute carrier family 9 member A1)
- SLPI (secretory leukocyte peptidase inhibitor)
- SNAPC1 (small nuclear RNA activating complex polypeptide 1)
- SNORA21 (small nucleolar RNA, H/ACA box 21)
- SNX15 (sorting nexin 15)
- SPEF1 (sperm flagellar and cilia associated 1)
- SPR (sepiapterin reductase)
- STARD3 (StAR related lipid transfer domain containing 3)
- STX1A (syntaxin 1A)
- STX5 (syntaxin 5)
- SYT13 (synaptotagmin 13)
- TERT (telomerase reverse transcriptase)
- TGFBRAP1 (transforming growth factor beta receptor associated protein 1)
- TIMM10B (translocase of inner mitochondrial membrane 10B)
- TM7SF3 (transmembrane 7 superfamily member 3)
- TOPORS (TOP1 binding arginine/serine rich protein, E3 ubiquitin ligase)
- TRMT2A (tRNA methyltransferase 2A)
- TRMU (tRNA mitochondrial 2-thiouridylase)
- UBA1 (ubiquitin like modifier activating enzyme 1)
- UBE2NL (ubiquitin conjugating enzyme E2 N like (gene/pseudogene))
- USP39 (ubiquitin specific peptidase 39)
- WDR46 (WD repeat domain 46)
- ZNF426 (zinc finger protein 426)
- ZNF721 (zinc finger protein 721)
- ZNRD2 (zinc ribbon domain containing 2)
